# Cyclosporin A_CHP-212

Organism: Homo sapiens
Source: Harmonizome dataset Tahoe Therapeutics Tahoe 100M Perturbation Atlas
Set type: drug perturbation
Association: gene-drug perturbation associations by differential expression of gene following drug perturbation
Measurement: gene expression by RNA-seq

Cyclosporin A perturbation in CHP-212 cell line (Tahoe Therapeutics)

Increased expression (100):
IGF2, EEF2, NDRG1, VEGFA, FAM13A, FNDC3B, MYH9, PABPC1, WDR45B, P4HB, CEMIP, SEPTIN9, ZMIZ1, HELZ, ERRFI1, AKAP12, DDIT4, RPL3, COPA, WAC, COL18A1, UBA6, NUP58, SREBF2, LPIN1,
PLEC, RBPJ, NCOR2, STC1, HNRNPA1, MACF1, HIVEP2, NFE2L1, SPTBN1, TNIP1, HIF1A, SRRM2, BHLHE40, HGS, RAD23B, SETD5, PRKAR1A, MEF2A, NAMPT, GNPDA1, LAMC1, SSBP3, ANKRD11, TOP1, HMGB2,
FLNB, GPC5, SMAD3, BCAT1, GPRC5A, CANX, ANXA2, HSPA8, DDR2, ESYT2, YEATS2, AKT3, TOB1, USP36, UBAP2L, FTH1, MED15, PFKFB4, RPTOR, EIF3E, VGF, PRRC2C, APP, ADAM17, XPO1,
ACSL3, RARA, NONO, PRRC2B, PHLDA1, KMT2C, UBR5, HUWE1, ARHGDIA, OGA, PICALM, KDM3A, ARRDC3, HNRNPDL, NFYA, PKM, DENND4C, WDR43, SQSTM1, CASC3, MEF2D, LIMCH1, SET, DTNA, EEF1A1

Decreased expression (100):
DDX1, LSAMP, GAPDH, SYT1, VCL, FMN1, RPS6, TLE4, RPLP1, BPTF, PTPRD, TPT1, RPS24, RPL35A, MBD5, RPL34, RBMS3, RPL38, KLHL13, NALF1, RPL19, RPL23, ZSWIM6, NREP, BCAS3,
PARP14, COL3A1, VMP1, STAT1, PCDH9, LINGO2, TMSB10, SLIT2, SOS1, ASH1L, HSPA5, IMMP2L, THBS1, RPL31, RPS19, IFI16, PTMA, RPL12, RPS23, TMTC2, DNAH14, NUCKS1, RPL37A, ZBTB20, MEIS2,
HSP90AA1, PDZRN3, RPS12, FTL, RPS2, EIF1, TCF7L2, ACTG1, TCF12, S100A9, SCN9A, THSD4, NCAM2, CCDC47, CPED1, DPH6, GREM2, SMARCC1, CNTN4, FHIT, RPL9, HAND2, TPST1, GPATCH8, TAS2R14,
ZNF804A, COL1A1, PTPN13, N4BP2L2, RPL27, NPM1, PRKCA, RPL32, RIGI, DLC1, NAP1L1, GATA3, RPS14, IER3, RPL4, PDE4D, RPS8, EFNA5, STARD4, TOP2A, MAPK10, TRIB2, TPM4, AUTS2, KCNT2
